Gene list: CPC006 PC3 6H-lonidamine-177.6
Species: Homo sapiens
Database: Enrichr library LINCS L1000 Chem Pert
Set type: genes differentially expressed after treatment with a drug or compound
Resource: https://clue.io/

Up-regulated or higher (50):
- ACSF2 (acyl-CoA synthetase family member 2)
- ADCY2 (adenylate cyclase 2)
- ADH5 (alcohol dehydrogenase 5 (class III), chi polypeptide)
- AK2 (adenylate kinase 2)
- ALPG (alkaline phosphatase, germ cell)
- AP2S1 (adaptor related protein complex 2 subunit sigma 1)
- APOE (apolipoprotein E)
- ASRGL1 (asparaginase and isoaspartyl peptidase 1)
- ATP1A1 (ATPase Na+/K+ transporting subunit alpha 1)
- BTF3P11 (basic transcription factor 3 pseudogene 11)
- C2CD5 (C2 calcium dependent domain containing 5)
- CALY (calcyon neuron specific vesicular protein)
- CCL25 (C-C motif chemokine ligand 25)
- CDH3 (cadherin 3)
- CLN5 (CLN5 lysosomal BMP synthase)
- CROCC (ciliary rootlet coiled-coil, rootletin)
- CTNNAL1 (catenin alpha like 1)
- CYP2W1 (cytochrome P450 family 2 subfamily W member 1)
- DMWD (DM1 locus, WD repeat containing)
- DTL (denticleless E3 ubiquitin protein ligase adapter)
- DYNC1LI2 (dynein cytoplasmic 1 light intermediate chain 2)
- EPOR (erythropoietin receptor)
- GRID2 (glutamate ionotropic receptor delta type subunit 2)
- IDUA (alpha-L-iduronidase)
- IGHM (immunoglobulin heavy constant mu)
- IL27RA (interleukin 27 receptor subunit alpha)
- JMJD7 (jumonji domain containing 7)
- KERA (keratocan)
- KLHL26 (kelch like family member 26)
- LINC03124 (long independently transcribed non-coding RNA 3124)
- LTBR (lymphotoxin beta receptor)
- MAP4K5 (mitogen-activated protein kinase kinase kinase kinase 5)
- MRM1 (mitochondrial rRNA methyltransferase 1)
- NALF2 (NALCN channel auxiliary factor 2)
- NEUROG3 (neurogenin 3)
- NOS3 (nitric oxide synthase 3)
- NOTCH1 (notch receptor 1)
- NRG1 (neuregulin 1)
- NTRK2 (neurotrophic receptor tyrosine kinase 2)
- OGT (O-linked N-acetylglucosamine (GlcNAc) transferase)
- PHKB (phosphorylase kinase regulatory subunit beta)
- PRDX3 (peroxiredoxin 3)
- SNCA (synuclein alpha)
- SOX11 (SRY-box transcription factor 11)
- SYTL2 (synaptotagmin like 2)
- TAX1BP1 (Tax1 binding protein 1)
- TNFAIP8 (TNF alpha induced protein 8)
- TRPM3 (transient receptor potential cation channel subfamily M member 3)
- UBE2C (ubiquitin conjugating enzyme E2 C)
- UNC93B1 (unc-93B1 regulator of TLR signaling)

Down-regulated or lower (41):
- CDC42 (cell division cycle 42)
- TPI1 (triosephosphate isomerase 1)
- AOX1 (aldehyde oxidase 1)
- ADK (adenosine kinase)
- ILK (integrin linked kinase)
- TMCO1 (transmembrane and coiled-coil domains 1)
- GRK3 (G protein-coupled receptor kinase 3)
- AURKA (aurora kinase A)
- ANKRD36BP2 (ankyrin repeat domain 36B pseudogene 2)
- DEGS1 (delta 4-desaturase, sphingolipid 1)
- ATP8B4 (ATPase phospholipid transporting 8B4 (putative))
- CTTN (cortactin)
- COL5A1 (collagen type V alpha 1 chain)
- SNTB2 (syntrophin beta 2)
- SEC61A2 (SEC61 translocon subunit alpha 2)
- AKT1 (AKT serine/threonine kinase 1)
- SNHG32 (small nucleolar RNA host gene 32)
- CACNB1 (calcium voltage-gated channel auxiliary subunit beta 1)
- OXCT1 (3-oxoacid CoA-transferase 1)
- GABRG2 (gamma-aminobutyric acid type A receptor subunit gamma2)
- ACSBG1 (acyl-CoA synthetase bubblegum family member 1)
- CDK5RAP3 (CDK5 regulatory subunit associated protein 3)
- BUB1 (BUB1 mitotic checkpoint serine/threonine kinase)
- ATP5MJ (ATP synthase membrane subunit j)
- FERMT2 (FERM domain containing kindlin 2)
- COX5A (cytochrome c oxidase subunit 5A)
- GYPA (glycophorin A (MNS blood group))
- PPP1R17 (protein phosphatase 1 regulatory subunit 17)
- CAST (calpastatin)
- GRM1 (glutamate metabotropic receptor 1)
- CDC16 (cell division cycle 16)
- MTERF3 (mitochondrial transcription termination factor 3)
- GUCY1A2 (guanylate cyclase 1 soluble subunit alpha 2)
- ATXN7L1 (ataxin 7 like 1)
- ABCA5 (ATP binding cassette subfamily A member 5)
- SLC25A16 (solute carrier family 25 member 16)
- BRAP (BRCA1 associated protein)
- CCDC33 (coiled-coil domain containing 33)
- PGRMC1 (progesterone receptor membrane component 1)
- TLCD3A (TLC domain containing 3A)
- EPB41L2 (erythrocyte membrane protein band 4.1 like 2)
